LJP009 A549 24H-ALW-II-38-3-10
Homo sapiens, Enrichr library LINCS L1000 Chem Pert

Set type: genes differentially expressed after treatment with a drug or compound
Resource: https://clue.io/

Up-regulated or higher (7):
- FBXO21 (F-box protein 21)
- GSN (gelsolin)
- KRT18 (keratin 18)
- MSLN (mesothelin)
- NT5E (5'-nucleotidase ecto)
- OBSL1 (obscurin like cytoskeletal adaptor 1)
- PDCD4 (programmed cell death 4)

Down-regulated or lower (4):
- CXCL8 (C-X-C motif chemokine ligand 8)
- KRT17 (keratin 17)
- S100P (S100 calcium binding protein P)
- GRWD1 (glutamate rich WD repeat containing 1)
